Gene list: CPC001 PC3 24H-kn-62-10.0
Species: Homo sapiens
Database: Enrichr library LINCS L1000 Chem Pert
Set type: genes differentially expressed after treatment with a drug or compound
Resource: https://clue.io/

Up-regulated or higher (16):
- ABR (ABR activator of RhoGEF and GTPase)
- ADH5 (alcohol dehydrogenase 5 (class III), chi polypeptide)
- ASRGL1 (asparaginase and isoaspartyl peptidase 1)
- ATP1B1 (ATPase Na+/K+ transporting subunit beta 1)
- AUP1 (AUP1 lipid droplet regulating VLDL assembly factor)
- C1QB (complement C1q B chain)
- C2CD5 (C2 calcium dependent domain containing 5)
- CALHM2 (calcium homeostasis modulator family member 2)
- CDH3 (cadherin 3)
- DHX38 (DEAH-box helicase 38)
- HNRNPH2 (heterogeneous nuclear ribonucleoprotein H2)
- NOLC1 (nucleolar and coiled-body phosphoprotein 1)
- NOTCH1 (notch receptor 1)
- TALDO1 (transaldolase 1)
- TANC2 (tetratricopeptide repeat, ankyrin repeat and coiled-coil containing 2)
- TAX1BP1 (Tax1 binding protein 1)

Down-regulated or lower (1):
- CYP1A1 (cytochrome P450 family 1 subfamily A member 1)
